MCF7 DROXINOSTAT 100NM 24H
Homo sapiens, Enrichr library Sciplex Drug Perturbation Signatures 2025

Set type: genes differentially expressed after treatment with a drug or compound
Resource: https://jaspar.elixir.no/

Up-regulated or higher (500):
MED13 ZNF83 EVI5 COG5 PLOD2 XYLT1 SDK1 CTNNA1 MIPOL1 RAP1A TMEM64 LTBP1 TYW1 AVL9 INPP4B PRKCH RALGPS1 EPHA4 CPEB3 CADM1 GNPDA1 IFT88 ADGRV1 SDC4 ARFGEF1
AKAP9 ATP1A4 UBXN4 ADCY5 CANT1 LYPLAL1 TRIQK ARL6IP1 POLR3B KRT18 CSPP1 CSTPP1 VPS13D PRNP TBC1D5 UTRN FOCAD CTNNA3 PHLDA2 SPATA20 SEC24D PNKD TNPO3 TMEM87A TSTD2
ARMC9 KDELR1 SYT12 NKTR KIDINS220 CERS6 MESD ATP9A DNAJC11 PIGM ADNP MYO5C DLG1 NFATC3 UBL3 GABPB2 ZZZ3 MRNIP HNRNPU TFF1 SOS2 ABL1 AFG2A SRGAP1 KRT19
RNF216 MRPL19 ENOPH1 SEC31A CLEC16A TRIP4 GNPTAB SNX29 PTGR1 ABHD12 SETBP1 TNRC6A HNRNPR CDC42SE1 TMCO1 PTPN9 EMCN CACNA1D ZNF787 RPRD1B AMBRA1 AAGAB ARID2 DNAH14 ECE1
MUSK COA1 ICA1 HSPA5 VPS8 GPD1L WIPF1 TUBB4B SFSWAP CHD9 GAPDH MIS18BP1 DOP1B PCYOX1 ATL2 CREBZF MED13L OGA SBF2 USP48 DNAJC6 MTDH LYPD6B TRIP11 RETREG1
RB1CC1 BAIAP2L1 FAF1 FASN SQLE TRPM7 DENND1A ATXN7 FRS2 LRRC37A3 WDPCP ULK4 MMS22L SCFD2 GNAI2 NDUFB9 CEP83 FLNB RBBP5 CEP192 PIK3CB WASHC4 AK1 MAU2 RERG
ARFGEF3 TPD52 LRP1B ABAT DPY19L3 ANKRD12 USP32 EPN2 SMG6 MLEC RBFOX2 CDT1 XBP1 PPIL4 PTPRN2 MED12L RAD23B NCKAP5 SH3RF1 PPP2R5E UPF1 MFGE8 DIP2C YTHDF3 NAA38
WDR5 TRAPPC10 ARL15 NUFIP2 HSPA8 EAF1 PREPL NCOA2 KHDC4 S100A11 CSDE1 IGF1R FAM222B VPS13B SET SQSTM1 SYMPK NIPBL LRSAM1 PANK2 PXDN SETDB1 XRRA1 ZNF43 TPR
PTGES2 CALM2 BCL2 DSTYK HIPK2 LSM8 IGFBP5 NUDCD3 ITPRID2 PTMA VAV2 TRIM44 BAZ2A GSE1 MAST4 MRRF KANK2 IARS1 USO1 UGGT2 SASH1 KIF21A PSENEN CUTA TCFL5
KMT5B CMSS1 GPD2 RPL31 PSMA4 UBE4A CLTC ACTG1 TAB2 MDH1 PCLO SLC25A24 IRF2BP2 THAP12 ZC3HAV1 SAE1 GOLGA4 CNOT1 PRKCE NSMCE2 SSR2 SCAMP3 TMEM131 TCF25 ATP5F1C
GATAD2B KDM1A MBOAT2 PATJ EIF5B RHOBTB3 GNA14 ACOT7 MPV17 LRPAP1 VTI1A CELF1 SCAMP2 GANAB PRIM2 SUCO ACAP2 GFRA1 DLC1 ATP13A2 GPATCH2 RAB11FIP3 CLDN7 RPL18 PTPRK
TMOD3 DHX57 BBX ATP2C1 GUSB SLC27A2 PRAG1 MTHFD1L TMEM164 KHDRBS1 RBM25 MINDY2 KIFBP RNASE7 NCEH1 DST CNOT10 TPM3 NBAS FARP1 AGAP1 TPD52L1 ITPRIPL2 CWC27 DMWD
ANK3 ENOX2 AFG1L SHTN1 SIMC1 KRR1 SNX4 RAB40C POTEF SULF2 TANC2 UBE2L3 CCDC138 RDX DYNC1LI2 ACTN4 LSR MRPL13 OPHN1 WDFY3 XYLT2 CMTM4 HSD17B4 SUGP1 CBX1
MYBL1 UPK2 GRB2 PIAS1 NR2C2 CLOCK LTAP1 ANKRD26 GRIK5 LATS1 DNAJC1 PAIP1 ACVR2A DIS3L2 ATRX ABCD3 HS2ST1 MPP2 PGR RANBP9 NR2F2 ENPP1 SOX4 SLC19A1 ESR1
XPR1 JMJD1C NARS2 CDV3 CCDC148 PITPNC1 KAZN GNB5 PARD6B PABPC1 PCED1B SCAI COMMD10 CCNK NCAM2 JAK2 MSI2 CBR4 LMBR1 RPN2 SCAPER ITPK1 TAF1 UBE2R2 KIFC3
RABGAP1L UBE4B MTSS1 KLHDC10 RPS27 SMIM44 KIFAP3 LARP4B VHL ARHGAP12 KMT2C UTP14A BCKDHB FZR1 PTPRF PHYKPL SPTSSB PLEC AP1B1 TBC1D9B DICER1 SLC37A1 PTPN3 LAMP1 KRT8
NSRP1 EYA2 IDS CCDC170 MED12 ATP6V1F CCNY AMFR MYO5A NMD3 DOCK4 PTPN13 IMMP2L EIF4E2 FNBP4 STXBP5 SHANK2 BMPR2 SEC13 MAP3K1 PDIA6 MAGT1 SPDEF PRDM6 EEF1D
ARHGAP10 SPPL3 NDUFA13 ABL2 PRKG1 GTF2H3 SH3D19 EFR3A BTBD10 KDM4A IREB2 UFL1 LMTK2 EEIG2 LSM14A COX7A2L NCKAP1 HIF1A UBR5 PHLPP1 KCMF1 CPNE3 RAB2A AK4 NAA25
SERBP1 THSD4 ERBB3 USP34 HNRNPA2B1 ACSL3 STC2 GREB1 LARS2 NUDT3 HIVEP2 HIP1 FBL ADAMTS17 TOP2B RPS4X XRN1 MGAT5 SOD1 ATP6V1G1 CUX1 DCAF7 ATP6V1H RASA2 SLC25A2
WAPL LYPD6 ACO2 ERC1 ANTXR1 RPL13A AKAP13 ARID1A EXOC6 PRELID2 FAM168A MAD1L1 NFE2L2 PDIA4 PPP2R3A RNF40 AP3B1 MUC5AC NOS1AP APBB2 GATA3 KIAA1328 SMYD3 SEMA3C DMXL2

Down-regulated or lower (500):
SF1, VPS72, TBC1D16, UBE2J2, ZDHHC20, TMED8, SH3GLB2, MAP3K2, R3HDM2, TRMT2B, KPNA2, SIVA1, ZFHX3, SLC25A43, CEBPZ, ORAI2, HID1, ADCY1, ELOF1, HUWE1, SLC38A1, MYO1B, SS18L1, CEP55, SACK1B,
OSBPL11, GNAI3, KIF1B, SMAD2, LARP1, ZNF331, SPATA13, MARCHF6, FBP1, SLTM, ST3GAL1, COQ10B, CENPB, PCMT1, SPTLC2, CREBBP, NUP155, HSP90AB1, RYBP, RPLP1, RALGAPA1, TIMP3, L2HGDH, IDE, STX8,
RPL7A, PLEKHF2, TOM1L2, ITFG1, ZNF217, DEPDC5, MZT2A, PTPRJ, UBTF, FKBP15, TOR1AIP2, PSD3, GPSM2, LRCH1, KIF5B, TAPBP, CELSR1, SLC39A6, PLXNA4, MYH9, EIF2S1, CCNT1, VAV3, LONRF2, UBE2B,
MDN1, EPB41L5, NEMF, TBC1D9, STK38, DCP2, ZC3H13, GATAD2A, TMED9, TENT2, UBE2D2, CAMK2G, CCNL2, SMARCA4, NIBAN2, MARK2, COL4A5, PRKDC, NHS, PPP4R3A, TLE1, GNB2, HDLBP, PDXDC1, BCAS3,
TRPS1, MAP2K4, LITAF, EIF3H, EPB41L2, TAF3, KIF18A, SIPA1L1, TTC17, HSP90AA1, RSL24D1, PIP5K1A, HNRNPF, PPM1L, GPR137C, PSMD1, CLIP1, ELOVL1, RAD23A, MTMR14, AOPEP, CLIC4, RPL37, DDX6, CSRP1,
HELZ2, WEE1, GALNT6, IFI27, CALR, MACROD1, EML4, CBX5, ZMYM5, ANKRD50, SERPINA3, KATNIP, NUP98, KMT2A, TRIM37, TSC22D1, CDH15, MACROD2, CCNA2, NUCB2, WDR59, ATP2A3, NBEAL1, GPATCH2L, RPS3,
WWC3, RAB10, CTNND2, MBNL1, MYO6, DLG5, NR4A1, ADRM1, MXD1, XRCC6, DLGAP4, CEP350, SCAF8, TACC1, AP2S1, HECTD4, ATRNL1, KDELR2, MAPK1IP1L, TMEM178B, ATP2A2, CAPZB, MARK3, KDM2B, RPS21,
RPL7, GPC6, GOLPH3L, RPL12, ALMS1, PACS1, FBXW8, NUP188, RPLP0, RAD21, KIAA0319L, RPL4, EZH2, NF1, SLC12A2, ARIH1, UPF2, ASPM, TM2D1, BIRC6, HPCAL1, MBOAT7, ERBIN, NFIB, RPS17,
ACBD6, AHNAK, SCD5, IQGAP1, KIF4A, CRTC3, FOXN3, COL4A6, GOLGB1, APP, PKM, RPL30, MTHFD1, PPFIA1, FNBP1L, RPL3, DOCK1, VMP1, SCUBE2, GDE1, SERF2, CLTB, CA4, PARP14, SLC25A36,
RNASEK, STK10, RCAN2, PDE8A, PFN1, STRBP, BTBD7, CCT3, CD59, CORO1B, TRRAP, ARID4B, PRKCSH, HLCS, CD164, TOB2, VAPB, PSEN1, EVL, DAPK3, UBA6, ATAD2, ATP6V1C1, FOXP1, ANKMY1,
PAFAH1B1, NFYC, SYTL2, PPIB, RAB7A, MARK4, FHIP1A, RUFY2, EEF1A2, BASP1, HCFC1, PCDH7, STX12, STX6, MTG2, TRIM14, PTGES3, BCAS4, RPL27A, PERP, IGSF3, WWOX, DNAJB1, GOLM2, KANSL1,
UNK, AGO3, PI4KA, PTP4A2, LCORL, STAT1, P4HB, RPS18, ZNF33A, CCNI, RPS6KB1, ACTN1, SPAG9, TASOR2, RSF1, PSMF1, SLC39A11, PDSS2, BTRC, DTNA, YWHAZ, RARS2, NUDC, BRD3, GNB1,
PIEZO1, RCOR1, PLEKHA7, PHB1, DDAH1, FBXL18, SPINT1, LCOR, AFF4, GGA2, ZDHHC12, COASY, ACLY, SYNGAP1, ATP8B1, PAWR, EPHA6, DNASE1L1, JUP, IGBP1, CDK10, GALNT15, LRRFIP1, UACA, YWHAE,
TFAP2C, LARGE1, RPL35, SSBP3, EZR, RC3H2, ATP6V0E1, ATP5F1E, WDR45, MROH1, NLK, CKAP2, NCOA3, LSG1, RBM39, PAXIP1, ZFAND6, RPS2, MIDEAS, ATXN1, DHDDS, DDX5, MACF1, PRKAR2A, FLNA,
NVL, ANLN, MAN1A2, RPLP2, DCPH1, FAM193B, NEDD9, RTN4, BSG, NEDD4L, MED27, PPP2R5C, ARRB1, CYBA, CDC37, SERINC5, TRAPPC1, MLPH, RPL27, UBA1, PDXK, TPI1, TPT1, LAPTM4B, RPN1,
LGALS3BP, IFI6, PREX1, GRHL2, ZC3H18, HOMER1, TUBA1B, TMCC1, CASK, SPATS2L, STK4, RPS9, LRP8, TOP1, BRCA1, CHLSN, GLG1, ZNF37A, NFATC2IP, MTA3, TPST1, RNF115, DEK, RNF19A, SSR1,
ANKS1B, CBFA2T2, ATXN2, SPIDR, SAFB, GABPB1, TRIM33, AHCYL2, CUL3, STRN3, KDM5B, SACK1H, PSMD2, ABCC5, ZZEF1, AP1G1, INTS6, ARL8B, ALCAM, RGS6, PTPRG, TACC3, DLGAP5, SPOPL, KLHL13,
GON4L, COXFA4, VCL, EIF5, CIZ1, RPS29, CCDC85C, ASXL2, FAM20B, NAA16, MTCL2, TPM4, DNAJC7, CD81, STOX2, FGF12, KYNU, CXXC5, PRR11, BBLN, MEF2A, NUP160, PALLD, GLCCI1, RHPN2,
KLHL8, RACK1, STIM2, CKAP4, GPHRA, GNA12, INTS8, ADIPOR1, RPRD2, HERC6, UBTD2, TRAP1, MIA3, FBXO34, PLCB1, RPSA, LY6E, DIAPH1, SLC25A29, CHD8, MYO10, PPM1G, GTF3A, CLIC1, GPATCH8,
GTF3C1, CALCR, SAP30BP, SRRM2, SCD, LDLRAD4, RMND1, BICDL1, RBMX, USP3, ELAPOR1, EIF2AK2, PCCA, TAOK3, RPS11, GSPT1, ESCO1, UBE2H, RPL36, CLU, EHMT1, MORF4L2, FANCA, CSE1L, DPP8
